FGFR1_drugactivation_149_GSE32316
Homo sapiens, Harmonizome dataset GEO Signatures of Differentially Expressed Genes for Kinase Perturbations

Study: GSE32316
Link: http://www.ncbi.nlm.nih.gov/geo/query/acc.cgi?acc=GSE32316
Set type: kinase perturbation
Association: gene-kinase associations by differential expression of gene following perturbation of kinase
Measurement: gene expression by microarray

Increased expression (300):
BBLN, QNG1, ATPAF2, UQCRFS1, ADAMTS15, DGUOK, NUBPL, ECI1, NAA38, ZNF175, RCBTB2, C1QTNF12, TMA7, PPM1M, VDAC3, PCBD2, MRPL13, PTPN2, BLOC1S4, LRPPRC, CDKN2C, TENM4, BCAT2, DBT, ACADVL,
SPON1, SLFN13, COQ5, ASS1, TBC1D31, TIAM1, NDUFA13, FNTA, LETMD1, SRRD, MRPL10, APIP, HAPLN4, PPM1K, MRPL47, LIPT1, TST, UST, MRPL1, KLHL9, ATP1A2, PPP1R14B, AMACR, ERLIN2, DKC1,
KCNA4, MTG2, HSD3B7, AGGF1, H1-10, MRPL39, VCAM1, MRPL44, ALK, PPDPF, IDH1, CBX1, HFE, GCSH, STK16, ARHGEF25, AK2, LMF1, B4GALT1, PTGR3, CCDC9, STAMBPL1, MLX, PGAM1, PFKL,
RNPEP, KRT17, IL1B, SUCLG1, SEPTIN6, CSNK1A1, EMC9, CLPTM1, EDIL3, SWI5, OGDH, UBE2L3, MNT, GTPBP2, SMOC1, DDT, NDUFC1, ALMS1, ACO1, SH3BP1, NDUFS3, AK4, KCTD12, HEBP2, ANAPC1,
PEX7, CAMK1D, ZBTB49, TIMM50, ABCD1, MMACHC, ADHFE1, MRPL35, PISD, ALDH4A1, HEATR3, BOC, SDHB, RAB11FIP1, SELENOP, METTL17, SLC25A33, NDUFAF6, NFXL1, KRT26, TSPAN31, PRKAR1A, BCAP31, MTF1, NDUFB5,
N4BP2, WTAP, CCDC90B, LRMDA, STEAP1, UQCRC2, TFR2, KIF13B, BPHL, TFPI, SLC8A1, ATAT1, ABCA9, IL36RN, S100B, TXNDC12, GREB1L, ECHS1, NDUFS2, ING4, PDHB, SPIDR, BKGD, NGB, PTGES,
THEMIS, VCAN, CPN2, PRLR, PAFAH2, IGLON5, GFPT1, ZBTB10, LONP2, KANSL1L, GALK1, PDE7B, BCKDHB, PIK3CD, AFG1L, MRPL3, DAP3, PCCA, POLDIP2, PPM1E, NDUFS1, GATA5, TBC1D30, PTGIR, SLC25A39,
MRPL46, TFAM, NMRAL1, RERE, S1PR3, BMP5, UNC119B, SLC46A1, MIIP, MMUT, DOLK, TMCO1, AP5M1, CPQ, SMOC2, KYAT3, PARP1, DTL, PPP1R26, GALR1, CBR4, ATP5PD, REEP6, MPC1, TTL,
ZNF559-ZNF177, SLC1A2, ELAVL3, INTS7, ENDOG, SPRY4, COASY, GOLGA2, EXOC3, ATP5F1A, UQCRC1, NAA80, FOXRED1, ALDH5A1, FUOM, RAB3A, SPATS2L, NGLY1, ADK, STEAP2, SLC16A2, SCNM1, NEK7, HMGCL, KCNJ6,
ZNF22, GFM1, ROPN1, CORO1B, AP4M1, COX7A1, TUFM, UBE2N, SNRK, LPP, LAYN, CCDC187, TNFRSF13C, WBP4, CHMP7, TAF13, TMBIM4, SYN1, TRIM14, RNF5, SRSF11, CEP15, LYPD1, SLC35A1, APOD,
UPK1B, HSD17B12, LIMK1, C1QL1, LHX3, SUMO1, EFEMP2, TMEM51, ACOT8, ETFA, PRKAR2B, SFXN5, SSBP1, CFAP68, ZNF771, LRIG1, TTLL12, GPRASP1, COPRS, TPI1, HSPBAP1, SUGT1, STAB2, OIT3, BSCL2,
ABCC5, GLI3, LDAH, PXMP4, ARMCX2, LETM1, PAOX, COX20, GRIA2, MAP4K4, BCL11A, MGP, NRXN1, YARS1, NONO, CYCS, FGD4, SEMA4D, SCARF2, PAX5, ZNF414, MTX3, PIF1, R3HCC1L, IL18RAP

Decreased expression (300):
FTH1, ZNF787, DICER1, FKBP1A, TMEM160, RABAC1, SPTBN1, RBMS2, CDS2, RLF, NPRL3, USP39, RAP1A, OTUD7B, NCKIPSD, TMEM65, CCDC124, ALDOA, UCK1, ZNF639, ABCG2, ANKIB1, MAPKAPK2, MDP1, HINT1,
SYPL1, TLK2, MVB12A, PRADC1, LGALSL, PPP2CA, TMEM87B, CCL25, UBE2E2, SMG5, TTC7B, INTS14, NAA16, DESI1, CALR3, CHMP4B, ELP5, SELENOK, PSME4, QKI, MTARC2, ZNF32, FAM53A, HECTD1, LEMD2,
DCUN1D5, BMPR1A, EEF1A1, KIFC3, MED14, HIVEP2, MKRN2, TMEM259, TBC1D9B, GLE1, NFATC1, AGAP1, GPX4, PCBP2, GSTM1, EGLN1, RUFY3, CSRP2, SEH1L, SNUPN, SAP30L, TFDP2, PLEKHA1, SLC48A1, NTAN1,
LARGE1, BCL7A, CDC37L1, SELENOW, NUDT4, EIF1AY, DBNDD2, UBXN6, GPX1, MLXIP, VPS28, RFNG, HIPK3, CLBA1, GON4L, PIK3R1, PHF12, IFTAP, PHLDA3, LIG3, DRAP1, TMEM38B, NOP16, PHC2, CRK,
SERPINE2, RRP1B, POGK, ARIH1, CCDC3, ARHGAP23, MIEN1, KCTD6, VPS37A, SPIRE1, APLP2, WHR1, PLCB4, STIM1, FLNB, ARPC1A, UMPS, LAMB2, EXOC6, TANC2, HIGD2A, TPRG1L, MGAT4B, SSNA1, KLHDC2,
SNX7, MED31, SFRP1, CCNY, GLRX2, PLEKHA3, TUBGCP4, CDH2, AHCYL2, MIA3, DYNLT3, PTP4A1, CCDC127, NDUFAF5, PSMD8, SMIM19, USP24, DAD1, CAVIN1, MARK4, MIB1, GSTM3, TMEM109, MBD2, ZFYVE27,
AP4S1, SH3BP5, TWSG1, TXNL4A, TRAPPC5, DGCR2, ARL2BP, VTN, RRAS2, RPL18A, HPS4, TBC1D1, MNAT1, SSBP3, BAP1, ACTN4, ABI2, EIF2S3, SLC12A4, RWDD4, IGFBP5, ANAPC5, ISG20, FOXJ2, FLOT2,
PTPRK, APH1B, RNF8, NFE2L1, MED13L, RPLP0, TAX1BP3, ACOT9, TMEM37, NFIC, NOP14, RNF187, GALNT1, DYNLT2B, SNAPIN, SBF2, MICAL3, CEP19, HNRNPLL, KLHL29, POLR1A, RNF138, DCTPP1, PCNX3, SIVA1,
FNBP4, BPGM, EIF1B, TRAK1, NDRG3, UGP2, EIF2B1, PPP2CB, SMARCD3, HDGFL3, HAUS2, CEACAM1, CDK5RAP3, SBDS, TRIP4, TIPRL, RNF168, CSNK1E, CHST11, UBXN2A, BRI3, TAF4B, BANF1, DSC3, NUP188,
ELP3, SUN1, CTBP1, INMT, UBL3, FBXW2, FRS2, XPO5, LNX2, ANGPTL1, AMPD3, ERP44, CLTB, EIF3D, HSPA4L, P2RX5, HSPB1, PTBP2, INTS15, PNKD, ZNHIT6, TUSC3, METTL1, P3H2, MED4,
MED25, PPP6R3, OAZ2, CDC42BPA, RAF1, NFE2L2, SART1, VEZF1, TINF2, NOP53, ATP5MC3, TRAPPC3, TRIM24, ZRANB1, VOPP1, CPNE9, PARD6A, TRIP11, ATG13, TNS1, TEAD1, ATG9A, ENTPD5, EXOC7, INAFM1,
FAM216A, PEPD, GLS, RAB3IP, KAT2A, PSMD5, DNAJB6, SRA1, EFTUD2, UBR7, ABCA2, RPUSD3, SNRPB, ZDHHC2, RNASEH2C, ADORA1, UBE3B, STX12, HIPK1, PREB, CUTA, EMC1, GCLC, ELAC1, KHDRBS3
